Organism: Mus musculus
Source: Enrichr library HDSigDB Mouse 2021
Set type: gene signatures collected for Huntington's disease research
Resource: https://www.hdinhd.org/

Genes (319):
Pcdh19, Tspan3, Tmx4, Lemd3, Tcaf1, Tro, Rit2, Kcna1, Tspan13, Mtdh, Bpnt2, Nalcn, Sntg1, Rasgrf1, Rsf1, Setx, Laptm4a, Abca1, Napb, Itm2c, Tac1, Ptprr, Dync1h1, Atp1b1, Kndc1,
Aplp2, Ubr4, Syt11, Elovl5, S1pr5, Ddx20, Rbfox2, Trrap, Rev3l, Nfasc, Dock10, Lmbrd2, Tceal5, Bmpr2, Nlgn3, Acsl3, Hgsnat, Apod, Herc1, Unc5c, Mapkbp1, Gng3, Negr1, Prnp, Mat2a,
Prmt6, Zbtb37, Tmem131, Heatr5b, Prkar2b, Slc4a7, Map1b, Atp2c1, Rtn3, Sema3a, Ncam2, Lrp11, Serpine2, Magee1, Slc30a1, Npy1r, Stum, Pcyox1, Rbfox3, Spock2, Prpf8, Matr3, Eml4, Gdpd1, Cdc40,
Islr2, Ranbp6, Wdr37, Insyn2b, Syp, Robo1, Tspyl4, Cdkl2, Nrxn1, Gabbr2, Fry, Cacna2d1, Gabrg2, Dync2h1, Faim2, Mga, Stt3b, Sv2a, Slc6a15, Atp6ap1, Nf1, Gprasp1, Atp8a1, Lgi1, Scg2,
Ophn1, Glg1, Zdbf2, Akap11, Tmbim6, Ncam1, Birc6, Dag1, Ece1, Lrrn2, Csrnp3, Clcn3, Nrsn2, Lrp8, Lmo3, Ppip5k1, Tmem178b, Cdc50a, Extl2, Tapt1, Ubr5, Atp2a2, Alcam, Itm2b, Nav1,
Tmem278, Atp6v0a1, Cpne8, Grin2b, Pcsk1n, Lrrn3, Dpp10, Nexmif, Snx14, Kcng1, Gpm6b, Cul1, Stmn2, Dixdc1, Ddx5, Ncan, Gabrb2, Syt12, Zfhx4, Sun2, Zdhhc21, Pcdh11x, Csrnp2, Mllt11, Fbxl20,
Polr2a, Dnm3, Rftn1, Scn3b, Mesd, Sec62, Myh10, Marchf6, Relch, Il6st, Syt4, Pnma2, Gda, Rgs8, Nceh1, Slc32a1, Arfgef3, Tnfrsf11a, Adgrb3, Celf4, B3galnt1, Pcm1, Gabrg3, Gap43, Nrcam,
Dhx9, Mycbp2, Ugcg, Wdr7, Cntnap2, Adam23, Edem3, Gria2, Atrx, Reep5, Alg11, Onecut1, Prrt3, Wdfy3, Wdr35, Gnai1, Hspd1, Cpe, Ganab, Gls, Rab9b, Sec61a1, Cd47, Cdh11, Prickle2,
Tmx2, Sel1l, Snrnp200, Trio, Apmap, Serinc3, Sulf2, Syngr3, Mbp, Pcdhb16, Pdzd8, Sorcs2, Sprn, Scaper, Acp2, Clcn4, Cpd, Lmbrd1, Prkacb, Atg2b, Ankle2, Chl1, Ylpm1, Adgrl3, Copa,
Casd1, Erp29, Ddx3x, Robo2, Lpar1, Sox11, Dmxl2, Ly6h, Slc4a4, Lrig2, Syt7, Atp1a3, Ttbk1, Vmp1, Casp8ap2, Atp1b3, Astn1, Tmem59l, Macf1, Ncdn, Csmd3, Maneal, Mtf2, Nedd4, Clstn1,
Slc2a3, Snx13, Abhd12, Dip2b, Phip, Slitrk1, Ptpra, Itgav, Ptprs, Cnnm1, Hectd4, Ccdc47, mt-Cytb, Nap1l2, Hspa13, Rsrp1, Map9, St7l, Lrp1, Tnfrsf13c, Cyria, mt-Nd1, Tnik, Anapc1, Enpp5,
Gad2, Tm9sf3, Tm9sf2, Sorl1, Serinc1, Slc6a1, Gpr155, Pom121, Pds5b, Pcdh7, Ppip5k2, Fam3c, mt-Co1, Cds2, Oprl1, Cacnb4, Esf1, Pdia3, Ktn1, Gpm6a, Canx, Vps13d, Fosb, Neurl1b, Celsr2,
Flrt1, Cbx4, Ssr3, Kidins220, Hsp90b1, Kif5b, Hspa4, Herc2, Taf1, Pcdh10, Ptchd4, Dcx, Pcdh1, Neo1, Syt1, Gpr101, Gabra1, Lamp1, Fam120c

Gene set: Genes Up-Regulated In Astrocytes Of zQ175DN Vs HdhQ20 PMID32681824
Study: PMID:32681824
